Organism: Rattus norvegicus
Source: Enrichr library TG GATES 2020
Set type: genes differentially expressed in rat or human cells and tissues after a compound
Resource: https://toxico.nibiohn.go.jp/english/

Genes (720):
Aass, Abat, Abcb1a, Abcc2, Abcd1, Abcg5, Abi3bp, Ablim1, Ablim3, Abtb3, Acadsb, Acbd6, Acer3, Acly, Acmsd, Acot13, Acsf2, Acsl1, Acsm2, Acsm3, Acsm5, Acss3, Acyp2, Adam6, Adamts1,
Adamtsl4, Adarb1, Adgrf5, Adgrg2, Adh7, Adora2b, Adra2b, Afm, Agmat, Agpat3, Aifm2, Aig1, Ak4, Akr1c3, Akr1c8, Akr7a3, Akt1, Alas2, Aldh1b1, Aldh1l2, Ampd2, Angptl6, Ano7, Ano9, Anxa3,
Anxa7, Aopep, Aox1, Apbb1ip, Apmap, Apoa1, Apoa4, Apoc2, Apol7a, Apon, Aprt, Aqp7, Aqp8, Por, Arhgap24, Arhgef26, Arl11, Arl4a, Arl6ip1, Arpp19, Arrdc4, Arsb, Asxl1, Tat, Atp10d,
Atp11c, Atp2b2, Atp2c1, Atp5if1, Atp6v1h, Avpr1a, Baz1a, Bbox1, BCL2A1A, Bcl2l10, Bdh1, Bex3, Bmf, Bmp4, Bst2, C10h17orf58, C1rl, C1S1, C4bpa, C4bpb, C8a, C8g, C8h11orf65, Ca14, Ca2,
Ca3, Ca5a, Cacna1f, Cadm1, Capg, Caprin2, Cavin2, Cavin3, CBM2, Cbx1, Ccdc167, Ccdc80, Ccl26, Ccl4, Ccl5, Ccn2, Ccnd1, Ccnf, Ccng1, Ccng2, Ccnl2, Cd300a, Cd320, Cd48, Cd83,
Cd93, Cdc50b, Cds2, Ceacam1, Cebpb, Cebpd, Cela1, Ces1c, Cfl2, Cgn, Chd1l, Chek1, Chmp4c, Chsy1, Clcn5, Cldn25, Clec10a, Clic2, Clic4, Cln5, Cmc1, Cmtm3, Cmtm6, Cnpl, Cnpy3,
Cntn3, Col18a1, Col1a1, Col1a2, Col4a1, Col5a2, Col8a1, Cops9, Coro2a, Cotl1, Cox17, Cpne8, Cpq, Crebrf, Crem, Crim1, Crppa, Cry1, Crygd, Cryz, Csrp1, Ctr9, Ctsb-ps, Ctsd, Ctss,
Cttnbp2nl, Cxcl1, Cxcr4, Cyba, Cybb, Cyfip2, Cyp17a1, Cyp1a1, Cyp26a1, Cyp26b1, Cyp2c22, Cyp2d4, Cyp2j3, Cyp2t1, Cyp3a23-3a1, Cyp4a8, Cyp4f1, Cyp4f6, Cyp8b1, Cyyr1, Dab1, Dact2, Dag1, Dcn, Ddc,
Ddx17, Decr2, Def8, Defb19, Dennd2a, Dgka, Dhrs3, Dixdc1, Dpp4, Dpt, Dpy19l3, Dpyd, Dpys, Dsc2, Dtx4, Dusp1, Dusp6, Dynlt3, Ech1, Echdc3, Eci3, Ecscr, Edc3, Eed, Eef1b2,
Efna5, Egr1, Lbp, Elapor1, Elovl2, Elovl5, Emp1, Enc1, Enpp3, Epcam, Ephx1, Epm2aip1, Eppin, Eprs1, Erap1, Erg28, Eri2, Errfi1, Esm1, Fabp1, Fabp12, Fabp5, Fabp7, Fads1, Fads2,
Fads3, Fahd1, Fam13a, Fbxo30, Fdxacb1, Fev, Fgfr2, Fgl1, Fgl2, Fitm2, Flcn, Flrt3, Flvcr2, Fmnl2, Fmo3, Fmo5, Fndc4, Fnip1, Foxh1, Frk, Fxyd2, Fzr1, G0s2, Gadd45g, Gamt,
Gart, Gas6, Gatd3a, Gbgt1, Gbp7, Gclc, Gcnt2, Ggct, Ggt5, Ggta1, Gja4, Gjb1, Gldc, Glrx, Gmfg, Gngt2, Gnmt, Gnpnat1, Gpkow, Gpnmb, Gpr108, Gpr137b, Gramd4, Gria3, Gstm1,
Gstm2, Gstm3, Gstm7, Gstp1, Gtf2b, Gucy1b2, Gulo, H1f0, H6pd, Hacl1, Hamp, Hao2, Hbb-b1, Hcst, Herc6, Hes1, Hes6, Hexb, Hgfac, Hlx, Hsd11b2, Hsd17b10, Hsd17b13, Hspb8, Hyal3,
Icam1, Id2, Id3, Id4, Ier3, Ifgga2l1, Ifi27l2a, Ifitm1, Ifitm2, Ifitm3, Ifnar2, Igdcc3, Igfbp1, Igfbp2, Igfbp3, Igfbp4, Igfbp7, Il6r, Il6st, Il7, INF2Q, Inhbb, Inhbe, Inip, Inmt,
Inpp1, Inpp4a, Insig2, Ip6k2, Irak3, Irf2bp2, Irf7, Irs3, Itgb1, Jak3, Jam2, Jam3, Junb, Klf10, Klhdc7a, Klhl24, Kng2, Krt19, Kyat1, Lactb2, Lamp2, Large1, Lcn2, Ldaf1, Lect2,
Lgals3, Lgals3bp, Lgals9, Lifr, Lmcd1, LOC100911946, LOC100912449, LOC102546766, LOC102546992, LOC102550824, LOC134484068, Lonp2, Lox, Loxl2, Lpin1, Lrat, Lrp3, Lrrc28, Ltbp1, Ltbp4, Ltc4s, Lurap1l, Ly6al, Ly6e, Lysmd4,
Lyve1, Mab21l3, Macir, Maf1, Magix, Map1lc3a, Map4k1, Mapkapk2, Mapre3, Mat2a, Mbd2, Mcl1, Mef2a, Meis2, Mfsd11, Mgll, Mgst3, Mif, Mmgt1, Mmp9, Mpeg1, Mpst, Mrpl14, Mrpl51, Mt2,
Mtap, Mtmr7, Mturn, Mycbp2, Dtnb, Myof, Nampt, Naprt, Napsa, Nav2, Ncoa1, Nectin3, Net1, Neu2, Nfib, Nfkbia, Nfkbiz, Nherf1, Nln, Nmi, Nos1ap, Npdc1, Nqo1, Nr0b2, Nr1d2,
Nrep, Nsdhl, Nt5e, Nudt4, Nus1, Oasl2, Ociad2, Omd, Orm1, Osbpl11, Otc, Otub2, P2ry2, Pabpc1l2a, Palmd, Papss2, Paqr9, Parm1, Patj, Pbrm1, Pcolce, Pcsk6, Pde2a, Pde4b, Pdlim1, Pdrg1,
Pecam1, Pemt, Per1, Per2, Pfkfb1, Pgm1, Phlda3, Phtf2, Pik3c3, Pkdcc, Pla2g12a, Plaat3, PLAC9A, Plau, Plcxd2, Plekha4, Plekhf1, Plin2, Plin3, Plk2, Plpp6, Plscr1, Pmvk, Pnpla3, Pon1,
Poteml2, Ppia, Ppm1h, Ppp1r14a, Pptc7, Prkaca, Prkar2a, Prr5, PRSS43, Prtg, Prxl2b, Psmb10, Psmb8, Ptger3, Ptgr1, Ptpn18, Ptpn3, Ptprb, Ptprf, Ptprk, Pts, Pxylp1, Pycard, R3hdm2, Rab11fip4,
Rab17, Rab27a, Rab38, Ramp2, Rapgef4, Rasgef1b, Rb1, Rbbp8, RBM12B1, Rbp7, Rbpms, Rcan1, Rcan2, Rcbtb1, Rchy1, Rcn1, Reep6, Rgs12, Rgs16, Rhobtb3, Rhpn2, Rilpl2, Ripk2, Ripk3, RNASET2A,
Rnd2, Rnf125, Rnpepl1, Rora, Rpa1, Rprm, Rps6ka3, Rras2, RT1-Db1, Rtn4, S100a16, S100a9, S1pr1, S1pr3, Sardh, Sbk1, Scly, Scn1b, Sds, Sec11c, Sec23b, Sectm1b, Selenbp1, Serpina3m, Serpina3n,
Serpina4, Serpina6, Serpina7, Serpinb1a, Serpinb9, Sh3bgrl, Sh3bp5, Simc1, Sirpa, Sirt3, Skap2, Skil, Slc13a3, Slc13a4, Slc15a3, Slc16a13, Slc16a7, Slc17a1, Slc17a3, Slc23a2, Slc25a25, Slc27a5, Slc28a2, Slc34a2, Slc39a14,
Slc39a4, Slc44a1, Slc4a1, Slc4a4, Slc60a2a, Slc7a5, Slc7a7, Slc8a1, Slc9b2, Slfn2, Smagp, Smlr1, Smoc1, Smtnl2, Smurf2, Smyd2, Snap29, Socs3, Sod2, Sord, Sox4, Sparcl1, Sphk2, Spidr, Spink1,
Spryd7, Srd5a1, Ssx2ip, St6galnac4, St8sia1, Stac3, Stard5, Stat1, Stat3, Stbd1, Steap3, Stx2, Sulf2, Syngr1, Tapbp, Tardbp, Tas2r126, Tbc1d15, Tbxas1, Tc2n, Tcp11l2, Tenm3, Tent5c, Tfcp2, Tfr2,
Tfrc, Tgif1, Tgm1, Tgm2, Thoc5, Tinf2, Tiparp, Tkt, Tlcd4, Tle1, Tmbim7, Tmcc3, Tmed3, Tmem144, Tmem176a, Tmem176b, Tmem273, Tmem98, Tmx4, Tnfaip8l1, Tnfrsf9, Tom1l2, Tor3a, Tp53inp2, Tpd52,
Tpm3, Trafd1, Tram1, Trim24, Trim47, Trpv1, Tsc22d1, Tsc22d3, Tspan31, Tspo, Tspyl4, Ttc38, Tuba4a, Tubb2a, Tyw1, Ube2c, Ubxn2a, Ugcg, Ugp2, Ugt2b1, Ugt2b34l1, Ulk1, Unc5cl, Usp2, Vav2,
Vim, Vipr1, Wfdc21, Xiap, Yipf1, Zbtb39, Zc3h12a, Zdhhc2, Zdhhc23, Zfp36l2, Zfp385a, Zfp770, ZNF436, Znrf1, Znrf2, Zpr1, Zscan26, Zswim6, Zwint

Gene list: 14d VA
